# Cyclohexylaminehcl

Organism: Homo sapiens
Source: Enrichr library LINCS L1000 Chem Pert Consensus Sigs
Set type: genes differentially expressed after treatment with a drug or compound
Resource: https://maayanlab.cloud/sigcom-lincs/#/Download

Up-regulated or higher (247):
ABCA8, ABHD17A, ABHD6, ACTB, ADAMDEC1, ADAT1, ADGRG2, ADH1B, ADH1C, ADRB2, ALB, ANGPT1, ANK3, AQP1, ARHGEF12, ARL6IP5, ASNS, AUTS2, BAX, BCHE, BEX3, BEX4, BTBD3, C1R, C5,
CA4, CADM1, CAPNS1, CD200, CD40, CD52, CD99, CDC20, CDH19, CEACAM7, CES2, CHI3L2, CHN2, CITED1, CLC, CLCA1, CLIP2, CLU, CNDP2, CNN3, CNR1, COLEC12, CPB2, CXCL14, CXCL2,
CXCL5, CYB5A, CYP3A4, CYP3A7, DCN, DEPTOR, DIPK1A, DLC1, DNASE1L3, DNMT3B, DUSP5, ECHDC2, ECM1, EDNRB, EIF2S3, ESR1, F13A1, FABP1, FABP7, FCN3, FGB, FGFR4, FGG, FHL1, FKBP11,
FMO5, FZD5, GALNT7, GAP43, GATM, GC, GIMAP6, GJA1, GLIPR1, GNA11, GNAS, GNG11, GPC3, GPC4, GPM6B, GRIA2, GUCY1A1, GUCY1B1, GZMB, HACD1, HBB, HBD, HEY1, HGF, HOPX,
HPGD, HSD17B6, HTR2B, IARS2, ID4, IFI6, IFITM1, IGFBP6, IQGAP2, IRF7, JCHAIN, KCND3, KLF9, KLRB1, KRT8, LAMP3, LCP1, LDB2, LECT2, LRBA, LTF, LUM, LXN, MAGOH, MAN1C1,
MAN2A1, MEF2C, METRN, MIA3, MLLT11, MMP7, MOXD1, MPPED2, MRPS27, MSL1, MT1M, MXRA5, MYL9, NAP1L4, NDUFV2, NEUROD1, NKX2-2, NLRP2, NPTX1, NPY1R, NR0B1, NR1H2, NRCAM, NRN1, NUCB1,
OLFML2A, P2RX4, P3H2, P4HTM, PACSIN2, PASK, PCK1, PCSK1, PDE8B, PDGFC, PF4, PIP5K1B, PKIG, PLA2G2A, PLEKHA5, PLN, PLP1, PLS3, POLR2I, PPBP, PRKACB, PRMT1, PRUNE2, PTCH1, PTGDS,
PVALB, QPCT, RALA, RAMP1, RAPGEF2, RARRES2, RASGRP1, REEP1, RELB, REPS2, RGS1, RHOBTB3, ROBO1, S100A8, S100B, SCG2, SCGB2A1, SEL1L3, SELL, SERPINA1, SERPINA6, SERPING1, SEZ6L2, SFTPD, SIDT2,
SIRT3, SLC1A1, SLC26A3, SLC39A8, SLC47A1, SMYD3, SNX11, SORL1, SPINK2, SQOR, SSBP2, STAB1, STAP1, TAGLN, TBX2, TCIM, TDO2, TFPI, TFPI2, TGFB1, TGFB1I1, TIMM22, TIMP3, TLE2, TLE5,
TNFRSF11B, TNNC1, TPM4, TRPM4, TSPAN13, TSPAN7, TUBB6, TXK, TYROBP, UGT2B28, VDAC1, VIM, VSIG4, WASF3, WIF1, WNT5A, XYLT1, ZBTB16, ZIC1, ZNF329, ZNF586, ZSCAN18

Down-regulated or lower (246):
ABCC5 ADD3 AKR1C3 ALAD ALDH3B2 ALDH7A1 ANK2 ANXA2 ANXA3 APBB2 APOD AREG ARHGDIB ARPP19 ASCL1 ASXL2 ATP1B3 ATP6V1C1 ATP6V1H AZIN1 BASP1 BCCIP BICD2 BIK BMP4
BTG1 CA9 CAPN2 CAV2 CCNB2 CCNF CD55 CD9 CDKN1B CEP170 CHCHD7 CHN1 CHST1 CHST15 CKS2 COL16A1 COL4A2 COL5A1 COMP COX8A CREB3L2 CRYBG3 CSK CSTA CSTB
CYBA CYCS CYFIP2 DCUN1D4 DDIT3 DDX42 DHRS3 DNAJC15 DNAJC6 DPYSL2 DSP DUSP6 DYRK3 E2F2 EGR1 EIF4A3 ELF3 ELN EMC2 FABP6 FADS1 FMOD FOSL2 FXYD5 FZD6
GAB2 GCA GEM GNAQ GOLT1B GPATCH8 GPX2 GREM1 GSTM3 GSTT1 GTPBP8 HAL HECA HERC1 HMGB3 HOXC6 HSPA8 IKZF1 IL1R2 INHBA ISG20 ISL1 ITGAE ITGB4 IVNS1ABP
JADE2 JAK1 JAK2 JMJD1C JPT1 JUP KDM3A KDM7A KHDRBS3 KIF14 KIF1B KIF20A KIF21B KIF23 KIF5B KLF10 KLF2 KLK10 KLK11 KLK12 KLK6 KLK7 KLK8 KPNA2 KRT14
KRT5 LACTB2 LAMA3 LAMC2 LCN2 LRRC59 LTBP1 LYN MAFB MAP4K4 ME3 MEIS2 MIA2 MICA NBPF10 NDRG1 NEU1 NINJ2 NINL NPC2 NR4A2 NTRK2 NUDT9 NUSAP1 PAK2
PAPSS1 PARP6 PBX3 PCNA PDE8A PDGFRL PELI1 PHC2 PHLDA1 PI3 PICALM PIP PLSCR3 PLXNA1 POLG2 PPARG PPP2R3C PPP3CA PRC1 PRPF4 PRTN3 PSME4 PSPC1 PTPRE RARRES1
RBM34 REEP5 RGS4 RGS5 RHOB RNF111 RPL39L RSF1 RTN3 S100A2 S100A6 S100A7 S100P SAP30 SAT1 SCD SCNN1A SDS SERPINB3 SERPINB4 SERPINE2 SFN SH3YL1 SHTN1 SIK1
SIX2 SLC12A2 SNAPC1 SON SPATS2L SPRR1A SPRR2B SRP54 STC1 STK39 STX3 SULF1 TAF1D TBC1D8 TBL1X TBL1XR1 TBP TCN1 TEX2 TGFA THBS4 TIGAR TLR4 TMEM176A TMEM176B
TOB1 TPBG TPK1 TRIB3 TRIM29 TSPYL5 TUBA4A UBE2B UBR5 UCP2 VAT1 VCAN VPS13C VTCN1 WAS WASHC4 WDTC1 YBX3 YME1L1 ZDHHC17 ZNF423
